Gene list: CPC001 HA1E 24H-fit-10.0
Species: Homo sapiens
Database: Enrichr library LINCS L1000 Chem Pert
Set type: genes differentially expressed after treatment with a drug or compound
Resource: https://clue.io/

Up-regulated or higher (137):
- BCL2L10 (BCL2 like 10)
- PLA2G2E (phospholipase A2 group IIE)
- ZWINT (ZW10 interacting kinetochore protein)
- ARHGAP28 (Rho GTPase activating protein 28)
- CFAP45 (cilia and flagella associated protein 45)
- CA12 (carbonic anhydrase 12)
- CDK4 (cyclin dependent kinase 4)
- TAX1BP1 (Tax1 binding protein 1)
- CCDC22 (CCC complex scaffolding subunit CCDC22)
- EPHA3 (EPH receptor A3)
- PMAIP1 (phorbol-12-myristate-13-acetate-induced protein 1)
- GRIK1 (glutamate ionotropic receptor kainate type subunit 1)
- HUS1 (HUS1 checkpoint clamp component)
- CHRNA2 (cholinergic receptor nicotinic alpha 2 subunit)
- DCPH1 (damage control phosphatase 1)
- DSG2 (desmoglein 2)
- SEPTIN6 (septin 6)
- FKBP1A (FKBP prolyl isomerase 1A)
- ABCF2 (ATP binding cassette subfamily F member 2)
- TCTA (T cell leukemia translocation altered)
- FAM131B (family with sequence similarity 131 member B)
- EPRS1 (glutamyl-prolyl-tRNA synthetase 1)
- YME1L1 (YME1 like 1 ATPase)
- GPR161 (G protein-coupled receptor 161)
- KNG1 (kininogen 1)
- PTK2B (protein tyrosine kinase 2 beta)
- DLGAP1 (DLG associated protein 1)
- CEP76 (centrosomal protein 76)
- MAPRE3 (microtubule associated protein RP/EB family member 3)
- CHMP2B (charged multivesicular body protein 2B)
- CDC45 (cell division cycle 45)
- AAGAB (alpha and gamma adaptin binding protein)
- CD81 (CD81 molecule)
- CACNB2 (calcium voltage-gated channel auxiliary subunit beta 2)
- FERMT2 (FERM domain containing kindlin 2)
- GULP1 (GULP PTB domain containing engulfment adaptor 1)
- NSUN5 (NOP2/Sun RNA methyltransferase 5)
- IDUA (alpha-L-iduronidase)
- NOTCH1 (notch receptor 1)
- ADAP1 (ArfGAP with dual PH domains 1)
- COL1A1 (collagen type I alpha 1 chain)
- IMPG1 (interphotoreceptor matrix proteoglycan 1)
- CD209 (CD209 molecule)
- CROCCP3 (CROCC pseudogene 3)
- MISP (mitotic spindle positioning)
- PLS1 (plastin 1)
- PNLIPRP2 (pancreatic lipase related protein 2 (gene/pseudogene))
- ATG3 (autophagy related 3)
- DLGAP4 (DLG associated protein 4)
- EDA (ectodysplasin A)
- GNB5 (G protein subunit beta 5)
- CDK2 (cyclin dependent kinase 2)
- CASP6 (caspase 6)
- EP400 (E1A binding protein p400)
- DDX18 (DEAD-box helicase 18)
- IL1R2 (interleukin 1 receptor type 2)
- FBXO11 (F-box protein 11)
- CIZ1 (CDKN1A interacting zinc finger protein 1)
- CBFA2T2 (CBFA2/RUNX1 partner transcriptional co-repressor 2)
- DEXI (Dexi homolog)
- ATRX (ATRX chromatin remodeler)
- FZD9 (frizzled class receptor 9)
- ADAR (adenosine deaminase RNA specific)
- FN1 (fibronectin 1)
- ABI2 (abl interactor 2)
- EPPK1 (epiplakin 1)
- RUVBL1 (RuvB like AAA ATPase 1)
- KLHL27 (kelch like family member 27)
- BHLHE40 (basic helix-loop-helix family member e40)
- PRPF18 (pre-mRNA processing factor 18)
- FRS2 (fibroblast growth factor receptor substrate 2)
- CRISP1 (cysteine rich secretory protein 1)
- ABL1 (ABL proto-oncogene 1, non-receptor tyrosine kinase)
- COLEC10 (collectin subfamily member 10)
- SCCPDH (saccharopine dehydrogenase (putative))
- ELP4 (elongator acetyltransferase complex subunit 4)
- ALG12 (ALG12 alpha-1,6-mannosyltransferase)
- DTL (denticleless E3 ubiquitin protein ligase adapter)
- SMC1A (structural maintenance of chromosomes 1A)
- RENBP (renin binding protein)
- APOE (apolipoprotein E)
- HMGXB4 (HMG-box containing 4)
- TFAP2A (transcription factor AP-2 alpha)
- PDK3 (pyruvate dehydrogenase kinase 3)
- ANAPC5 (anaphase promoting complex subunit 5)
- HFE (homeostatic iron regulator)
- CTF1 (cardiotrophin 1)
- SMC3 (structural maintenance of chromosomes 3)
- STK10 (serine/threonine kinase 10)
- DBP (D-box binding PAR bZIP transcription factor)
- CCDC144A (coiled-coil domain containing 144A)
- LRRC1 (leucine rich repeat containing 1)
- PDS5A (PDS5 cohesin associated factor A)
- ENTREP3 (endosomal transmembrane epsin interactor 3)
- GMNN (geminin DNA replication inhibitor)
- DNAJC9 (DnaJ heat shock protein family (Hsp40) member C9)
- MSH6 (mutS homolog 6)
- ADAM20 (ADAM metallopeptidase domain 20)
- EIF1AX (eukaryotic translation initiation factor 1A X-linked)
- CA4 (carbonic anhydrase 4)
- ATN1 (atrophin 1)
- GSDME (gasdermin E)
- BLCAP (BLCAP apoptosis inducing factor)
- DSTNP2 (DSTN pseudogene 2)
- NAXD (NAD(P)HX dehydratase)
- HTR5A (5-hydroxytryptamine receptor 5A)
- GZMH (granzyme H)
- DCAF6 (DDB1 and CUL4 associated factor 6)
- HDAC6 (histone deacetylase 6)
- RPL39L (ribosomal protein L39 like)
- IGHA1 (immunoglobulin heavy constant alpha 1)
- ARHGDIA (Rho GDP dissociation inhibitor alpha)
- EFNA3 (ephrin A3)
- CRB1 (crumbs cell polarity complex component 1)
- CRISP3 (cysteine rich secretory protein 3)
- CACYBP (calcyclin binding protein)
- CCL5 (C-C motif chemokine ligand 5)
- CHRDL1 (chordin like 1)
- HLX (H2.0 like homeobox)
- LEPR (leptin receptor)
- CLASP2 (cytoplasmic linker associated protein 2)
- BAX (BCL2 associated X, apoptosis regulator)
- ANKRD12 (ankyrin repeat domain 12)
- CGGBP1 (CGG triplet repeat binding protein 1)
- IPPK (inositol-pentakisphosphate 2-kinase)
- BATF (basic leucine zipper ATF-like transcription factor)
- CLCN7 (Cl-/H+ antiporter 7)
- AMACR (alpha-methylacyl-CoA racemase)
- CHRND (cholinergic receptor nicotinic delta subunit)
- CRK (CRK proto-oncogene, adaptor protein)
- GHR (growth hormone receptor)
- MAP7D1 (MAP7 domain containing 1)
- CACNA1D (calcium voltage-gated channel subunit alpha1 D)
- CLTA (clathrin light chain A)
- CLPX (caseinolytic mitochondrial matrix peptidase chaperone subunit X)
- DAZAP2 (DAZ associated protein 2)
- GYS1 (glycogen synthase 1)

Down-regulated or lower (107):
- FNDC4 (fibronectin type III domain containing 4)
- POU3F2 (POU class 3 homeobox 2)
- C11orf71 (chromosome 11 open reading frame 71)
- PECR (peroxisomal trans-2-enoyl-CoA reductase)
- ITGB3 (integrin subunit beta 3)
- PTGDR (prostaglandin D2 receptor)
- DRAM1 (DNA damage regulated autophagy modulator 1)
- NOX4 (NADPH oxidase 4)
- SPDL1 (spindle apparatus coiled-coil protein 1)
- CAV1 (caveolin 1)
- CANX (calnexin)
- ARHGAP1 (Rho GTPase activating protein 1)
- APC2 (APC regulator of Wnt signaling pathway 2)
- DPT (dermatopontin)
- CETN2 (centrin 2)
- NOP14-AS1 (NOP14 antisense RNA 1)
- BLZF1 (basic leucine zipper nuclear factor 1)
- BHLHE41 (basic helix-loop-helix family member e41)
- CDC14A (cell division cycle 14A)
- EIF2S2 (eukaryotic translation initiation factor 2 subunit beta)
- CD7 (CD7 molecule)
- LRRC15 (leucine rich repeat containing 15)
- ADRA2A (adrenoceptor alpha 2A)
- SLC5A6 (solute carrier family 5 member 6)
- REX1BD (required for excision 1-B domain containing)
- EPHB3 (EPH receptor B3)
- COPZ2 (coat protein complex I subunit zeta 2)
- EXT2 (exostosin glycosyltransferase 2)
- RGS2 (regulator of G protein signaling 2)
- ALG6 (ALG6 alpha-1,3-glucosyltransferase)
- EIF3M (eukaryotic translation initiation factor 3 subunit M)
- ATP5MJ (ATP synthase membrane subunit j)
- NPR2 (natriuretic peptide receptor 2)
- CTR9 (CTR9 component of Paf1/RNA polymerase II complex)
- CCNF (cyclin F)
- CRHR1 (corticotropin releasing hormone receptor 1)
- FMO2 (flavin containing dimethylaniline monoxygenase 2)
- SYT11 (synaptotagmin 11)
- ZNF862 (zinc finger protein 862)
- RETREG2 (reticulophagy regulator family member 2)
- CPA2 (carboxypeptidase A2)
- DFFB (DNA fragmentation factor subunit beta)
- MIR9-1HG (MIR9-1 host gene)
- FIRRM (FIGNL1 interacting regulator of recombination and mitosis)
- POP4 (POP4 ribonuclease P/MRP subunit)
- CHMP3 (charged multivesicular body protein 3)
- TCP11L1 (t-complex 11 like 1)
- HMGCS1 (3-hydroxy-3-methylglutaryl-CoA synthase 1)
- CATSPERG (catsper channel auxiliary subunit gamma)
- GRM5 (glutamate metabotropic receptor 5)
- CHL1 (cell adhesion molecule L1 like)
- ARID5B (AT-rich interaction domain 5B)
- PPP1R14B (protein phosphatase 1 regulatory inhibitor subunit 14B)
- CPT1A (carnitine palmitoyltransferase 1A)
- DDX6 (DEAD-box helicase 6)
- CASP1 (caspase 1)
- ISL1 (ISL LIM homeobox 1)
- KCTD5 (potassium channel tetramerization domain containing 5)
- CILP (cartilage intermediate layer protein)
- ABCB6 (ATP binding cassette subfamily B member 6 (LAN blood group))
- ADAM18 (ADAM metallopeptidase domain 18)
- ASIC2 (acid sensing ion channel subunit 2)
- NPRL3 (NPR3 like, GATOR1 complex subunit)
- AP3D1 (adaptor related protein complex 3 subunit delta 1)
- CCDC59 (coiled-coil domain containing 59)
- AKT1 (AKT serine/threonine kinase 1)
- DTNA (dystrobrevin alpha)
- TSKU (tsukushi, small leucine rich proteoglycan)
- GMIP (GEM interacting protein)
- MCUR1 (mitochondrial calcium uniporter regulator 1)
- ADRA2B (adrenoceptor alpha 2B)
- ATP2C1 (ATPase secretory pathway Ca2+ transporting 1)
- ACADL (acyl-CoA dehydrogenase long chain)
- BCLAF1 (BCL2 associated transcription factor 1)
- XBP1 (X-box binding protein 1)
- NFATC4 (nuclear factor of activated T cells 4)
- ATXN10 (ataxin 10)
- ADSS2 (adenylosuccinate synthase 2)
- COX7C (cytochrome c oxidase subunit 7C)
- CDKN2D (cyclin dependent kinase inhibitor 2D)
- CUL9 (cullin 9)
- DNAH17 (dynein axonemal heavy chain 17)
- ATP2B3 (ATPase plasma membrane Ca2+ transporting 3)
- ATG4A (autophagy related 4A cysteine peptidase)
- DNAJC6 (DnaJ heat shock protein family (Hsp40) member C6)
- PTPRC (protein tyrosine phosphatase receptor type C)
- HFE (homeostatic iron regulator)
- KLHL26 (kelch like family member 26)
- PATJ (PATJ crumbs cell polarity complex component)
- CCDC25 (coiled-coil domain containing 25)
- CD55 (CD55 molecule (Cromer blood group))
- AGK (acylglycerol kinase)
- ANGEL2 (angel homolog 2)
- BRD4 (bromodomain containing 4)
- PPAT (phosphoribosyl pyrophosphate amidotransferase)
- SHTN1 (shootin 1)
- NTRK2 (neurotrophic receptor tyrosine kinase 2)
- SYT1 (synaptotagmin 1)
- DNAJC4 (DnaJ heat shock protein family (Hsp40) member C4)
- CALU (calumenin)
- PRCP (prolylcarboxypeptidase)
- CTDP1 (CTD phosphatase 1)
- STAMBP (STAM binding protein)
- KLF3-AS1 (KLF3 antisense RNA 1)
- BTD (biotinidase)
- COCH (cochlin)
- URI1 (URI1 prefoldin like chaperone)
